# TAF12

Organism: Homo sapiens
Source: CM4AI KOLF21J CRISPRi Gene Perturbation Atlas, Harmonizome

Up-regulated genes (278):
EIF3J, EBI3, RPAIN, DISP2, CLDN9, LAMB3, DNTTIP1, PLA2G4D, CCDC8, RPE65, GABRA6, HES2, PROZ, LEFTY1, PKD2L1, STKLD1, CD48, ABHD17B, ACOT1, TRIP11, ARSG, ICAM5, ROBO2, AQP3, CLDN2,
NTSR1, IL11RA, PAX7, CNGB1, SLC36A3, BAHCC1, UTS2B, LTF, XAF1, SPAM1, DEFB131B, NPY, GGT5, VSIG10L2, FUT3, CSRP1, TNNT1, NTRK2, MSRB2, CSTA, ITPRID1, SRRM1, AKR7A3, WNT3A, SERPINB2,
OR2T8, TMPRSS13, LOXL4, CHRNA10, CYP2C8, THAP6, NDUFA12, JAKMIP1, DVL2, VIT, STOX2, PLGLB2, TEX11, SLC30A8, PARP3, KCTD16, CCDC27, ADAM2, DHRS9, LDHC, FGF13, MEIS1, SLC38A4, COL12A1, PRPH2,
METTL2B, SLCO2B1, SIGLEC11, YPEL1, NIPA2, PPA2, MAMDC4, PDZRN4, PLA2G10, SNAP91, CFAP96, LCN15, SCRG1, KLK7, GDF6, MELTF, GTF2A2, AKNAD1, REN, MFAP5, CLEC4D, C15orf62, ARL13A, GJA10, TMEM74B,
ACYP2, NDUFB6, E2F7, S100A14, MAGEB1, SEPTIN14, ALMS1, CPSF4L, R3HDML, SAMD5, RASSF10, CNFN, GOLGA8A, C2orf66, MASP1, RGL4, STING1, NEXMIF, TMC8, MUC13, HTR3E, GRM2, PF4, FIBIN, CHRNA4,
CIMAP1B, SLC17A6, MSANTD2, GOLGA8T, GGTA1, GUCY2F, TNN, SLC35D3, SMIM43, MAN2A2, CCDC170, H2AC6, STYXL2, FGF4, EXOSC4, NWD1, HRH3, CTRC, SNAPC5, KSR2, PIH1D2, CCDC18, TPR, MAP3K1, CR1L,
CYP11A1, GDPGP1, NISCH, MYL3, RWDD3, KCNV1, NR4A2, C2orf68, IL23R, SLC28A3, H3C8, ECEL1, XCL1, TBC1D8, ARHGEF15, PGPEP1, KLB, KLF5, ADRB2, ODAPH, FZD1, FKBP1C, GSTM2, OR8D4, ERICH3,
XK, TDRD10, RBM15, TIMMDC1, PTH, RASGRP3, PCDHA13, ROPN1L, RTL5, DDX43, RAB26, EDDM3B, RCSD1, KLLN, G6PD, ING1, HTR1B, OSGIN1, NGEF, EGFLAM, CELA2B, C8orf74, CAMP, BARX2, H2AC1,
BFSP2, FOXN4, MRPS25, SLC9A2, TMEM213, FMC1, SGSH, HPD, FAM187B, ZFP91, ADAP2, BHMT2, H2BC11, HDGF, PCDHGB7, RPP25, TSPAN16, PAK2, FZR1, ELOA, RASGRF1, GPR149, CCDC38, ARMCX6, GSG1,
POU2F3, SCIN, CCL19, KIFC2, RUMY3, BOC, CAMKMT, ADAMTS5, HAPSTR2, NEMF, WNK4, MARCKSL1, OR8H1, NR1I2, PODXL2, EIF4EBP2, CIMAP2, ANKRD63, TCF23, APOL6, KCNA3, NT5E, AKR7L, PCDHA5, GPRC5D,
CRYGB, LPA, IFT43, BCAS1, SAA4, MS4A15, NXPH4, PHACTR3, PPM1A, IPO9, TMPRSS4, MMD2, TMEM116, LTB, GSTA4, ANKRD65, PDE6A, HNF4A, KLHL33, OR2A12, ADAM21, CFAP53, OR2A14, MGAM, DMRT1,
TNFRSF1B, CALR3, NCMAP
